# GSE111247 11 V 4 TEMOZOLOMIDE HUMAN

Organism: Homo sapiens
Source: Enrichr library RummaGEO DrugPerturbations 2025
Set type: genes differentially expressed after treatment with a drug or compound
Resource: https://rummageo.com/

Up-regulated or higher (1109):
CGB5, FUBP1, STK31, MICAL3, PTBP1, RASGRP3, ADAM12, EXOSC2, SPIN4, HIRIP3, RNF8, TBC1D8, UNG, RPL10A, UBE2S, LIMCH1, WDR77, CCL26, TTC38, SRPRB, NOP56, CNTNAP3, RPP40, RPS26, ENOSF1,
ZHX3, EIF4A3, POLR3B, SNRPF, IMP4, TWNK, ACRV1, BLTP2, ILKAP, EXOSC10, ACBD7, XRCC6, XKRX, FOXM1, KDM3B, CDK5RAP1, ZC3H8, NOL10, CENPM, MRPL32, MMP10, GRPR, SRSF1, RNF169, HAUS7,
SARS2, ARHGEF4, TRAM2, PRSS23, TUNAR, DHX15, TRMT6, TMED6, TRMU, TSEN54, RPL15, COL17A1, AXL, NUAK2, PSMC3IP, DDX39A, RPL18, NKRF, IQCC, PLK2, PPIF, PPIH, PDE12, CD44, NIP7,
WDR5, LAMB1, VSIG2, CEP72, METTL1, PPA1, LGI1, IFFO2, CCT3, ALDH1B1, GRPEL1, AARS2, EIF2B2, NINJ2, DDX47, EMP1, CCL2, CERS2, EXT1, ZNF154, PFAS, RPL22L1, UBE2G2, FSTL3, RPS6,
PFKM, CDCA4, ZMYND19, ABHD12, WDR7, UCK2, HEATR3, PODXL2, SLC43A3, RPL7L1, RPS21, LAMB4, CASC3, CA6, MRPL9, INCENP, EIF2B1, KANK2, CPSF6, SMYD5, NPM3, TCF19, SLC23A1, PDZRN3, CHID1,
PHF8, AXDND1, PRPF38A, PHB2, KRT5, ARPC5L, GOLM1, HNRNPA1, RPS12, KAT2A, TUBB4B, TOMM20, ZNF469, KBTBD8, SH2B2, PABPC4, HOGA1, EIF3I, TMEM106C, NUP188, IPO5, PYDC1, TUBA1C, POLR1D, OTULINL,
CHTOP, SCARA3, PIGU, TBC1D24, TEAD4, CFAP45, KDELR2, DHFR, TENT5B, CCT5, RECQL4, MSH4, CBX5, IL11, LARS2, RCC1, FBL, RFT1, HTR3A, LZTS1, NR1H4, TSSK4, CAPN2, DCLRE1B, MTCH2,
SLC25A5, BIRC7, LONP1, IPO9, PRPF8, AURKB, PKMYT1, RTTN, EIF4G1, NF2, SNX32, MCTP2, PRELID1, HMBS, RRM2, BAMBI, FARSB, CDCA8, CSF2, SCARA5, PLAU, URB2, MRRF, TBCD, WDR74,
TNPO2, TSR2, SAE1, FEN1, MACROH2A1, HAUS8, NPAS4, CYGB, TATDN2, NOB1, BCCIP, MMP12, SEC14L3, NOC2L, ILF2, IMPDH2, UBE2L3, IGSF9, FOXF2, TOE1, MCM3, TARDBP, SMAP2, DBH, SNRPC,
ERCC3, CCND1, RPL37A, NSD2, SOS1, MTHFD1, TMEM18, NETO2, UBE3C, MRPS27, RPL32, DSEL, FAM120C, LAMB3, CYP2S1, SUV39H1, GFM1, ZFP92, DKC1, PM20D2, TNFRSF12A, ST3GAL4, DOP1A, POLA2, GGA2,
SUSD5, PPP5C, BOLA3, NOM1, MSH6, NUP85, RAB11FIP1, HSP90AB1, ZWINT, PALM2AKAP2, ABCC4, CYP24A1, MDC1, LIMS3, SLC20A2, DHX33, ATP5MC1, RPL34, GATB, KIF21B, CNTNAP3B, AGK, EXOSC3, RPL12, AKAP1,
CCNE2, NOLC1, CENPX, TOP3A, TRIM28, UTP14A, TLN2, UBAP1L, C1QBP, TK1, FANCG, VDAC1, UTP15, PGA3, AMOTL1, CYP2U1, ADAMTS6, HIC1, TSR1, GPR75, RNASE7, PSMC3, SERPINA5, RPS3, REEP5,
CLN6, SMARCA4, TEDC2, DNAJC11, SSRP1, GTPBP3, MSH2, SMYD4, CSTF2, RPS23, POLR1H, SRSF5, FAM20C, LRIG1, WRAP53, POLR1A, NCAPH, XRCC1, FKBP15, PHKA2, GPR161, EIF3B, RNASEH2A, QDPR, NRP2,
GEMIN5, RUNX3, MYBBP1A, FANCE, FITM2, ADCY1, TUBGCP3, RBM22, HS3ST3A1, PPM1G, CTCF, NEDD4L, POLR1G, ERCC2, DAZAP1, BRD9, EIF3C, EIF5AL1, MRPL41, METTL17, PHB1, EDN2, CNPY2, FUS, TRPC3,
DDX56, POLA1, RANBP1, ZNF45, CDKN2C, ALYREF, CALM1, BAZ1B, MECOM, THEM4, ZC3HC1, TRAP1, CMSS1, MRTO4, ZFYVE19, OSGEP, IPO4, TJP2, POLR2C, MRPL46, FASTKD2, UTP20, MOBP, SOX11, TIMCC,
EPHA6, NOP14, NMT2, CLUH, TRIO, GPR39, TUFM, TMEM109, CCT7, SAAL1, CPA5, GNL3, RPL11, HADH, PRKAG2, RNASEH1, ADARB1, GFRA2, DUS2, ENPEP, EIF4H, UMODL1, CCNF, B3GLCT, ZNF30,
TRIM59, CORO1A, TUBA4A, TOMM5, LDHA, CENPS-CORT, TFDP1, IL11RA, DHX8, CDT1, COA7, TPI1, MYH10, HNRNPAB, ARNT2, POLR1E, USP32, SEMA3A, ADCY8, MRPL37, QTRT2, EMC8, ACOT9, BYSL, SLC35F2,
AK2, WDR36, RUVBL2, SHPK, NOPCHAP1, PRR5L, NOP9, IL24, ERLIN1, ACOT7, CCR1, B3GAT1, COL18A1, NAP1L4, EPHB2, RPS17, MCM6, NOL6, HNRNPUL2, CHRNA2, HAUS5, NUDT1, AATF, RIN1, ANKLE1,
RANGAP1, TSFM, NRM, DGCR8, ANXA2, SLC25A30, NEK10, PADI2, OSBPL5, GPR22, PNN, MTA2, TAGLN2, HSD17B6, USP37, CDH13, FAH, SMARCE1, DNAJC5, CCDC89, GLE1, STRIP2, NCAPH2, EEF1G, TNS3,
SRSF3, STARD7, SLFNL1, HDAC1, SIGMAR1, PLK1, RRP1B, ANAPC1, ENO3, NOD2, LAYN, CTSB, MRPL1, PLCG1, BUB3, WFDC11, TTL, EVA1A, RPS18, SMC1A, CNTROB, TTLL4, CYP26A1, LRRC8C, KIAA0930,
COL7A1, TTC31, TRIT1, KIF24, KPRP, CCT2, CALML4, BACE1, ACTG1, UBE2I, LCE5A, SEPHS1, LSG1, POLE, THOP1, NAA40, MPG, ADSL, BANF1, ZMIZ1, IRS1, PRMT5, TFAP2C, H2AX, EIF2B3,
MLEC, SMARCD1, MCM10, CACNA1D, MTOR, FDXACB1, ANAPC15, PORCN, GLIPR2, SNRPB, DNAJC17, RPS10, TAF5L, MRPL15, TRERF1, H2AZ2, SLX4, PHF19, SLC6A6, OSMR, CYP27B1, MAP3K14, VTA1, PINX1, SRSF7,
RPS8, TCOF1, TMEM74B, RBPMS, RBM28, UBE2N, TERF2, UCP3, WDR12, WDR27, RALGPS2, GTPBP4, DHRS7B, SUPT16H, ZNF530, COPS6, PDE4B, BDH1, RFC3, BOLA2-SMG1P6, RFC5, MTR, TUBG1, EIF4G2, VARS1,
SLC25A19, BIRC5, JPT1, GOT2, STAB2, CACNG2, WDR62, GTF2H4, APLN, MFNG, PCNT, NKD2, ACSM6, SF3A3, KSR2, RBL1, VPS53, TIPIN, OR7D4, CHD4, HPCAL4, DUS4L-BCAP29, GEMIN4, CAMK2G, ATP5PB,
RPL35, CLSTN1, NPM1, CCND3, CYB5A, WDR33, APEX1, DAAM2, DTL, PSTPIP2, GLYR1, NR2C2AP, ELOA, SLC25A28, NTN4, BPI, PDRG1, DROSHA, C1QTNF2, NSMCE4A, SMPD4, RNASE3, PRDM15, SLC4A8, THBS1,
ESPL1, PIEZO2, CNTNAP1, SCO1, ZC3H12B, NAA10, MTSS2, TIMELESS, CDC45, AFG3L2, SMIM45, PPRC1, GNL2, CHTF18, CHAMP1, ALKBH2, NIFK, CALB2, RBM19, SPOCK1, PA2G4, CDCA3, DDX55, TRIM14, ADAMTS16,
FRMD5, FAM111B, RPL41, MRPL24, USP4, ERGIC1, ANKFY1, PFKFB4, RPL27, RNF121, ANKRD52, GBX2, CDK6, ILF3, ATP1A4, ACOD1, IL1RAPL1, CRTAP, MCM4, UBR7, TARBP1, NOP58, EIF3D, STOX1, GJA3,
GTF3C2, HDGF, RTCB, SNRNP25, TCTN2, DOCK5, GUSB, NUP50, S100A3, GTSE1, TTI1, ICMT, NEK6, SNRNP40, MPP4, NFATC2IP, MED27, RRP8, DESI2, SERBP1, NLRC5, PARP1, DNAJC9, LY6K, ID2,
NSUN2, NOTUM, AEN, LMNB2, POLR3A, RAD54L2, TANGO6, ITGB2, MTMR1, RMDN3, PYGM, PLEK2, SMTN, UTP4, YEATS4, COQ3, C8A, PSMD2, RPS7, METTL3, DOLPP1, WDR46, OPN3, SP8, PPP4R1,
AHCY, CTPS1, UMPS, PWP2, QSOX2, RAB38, PSPC1, SNRPD2, RPUSD4, CNTN1, SYT13, OXA1L, ALX4, ADAMTS18, CHRNB3, CNOT9, E2F8, RPL35A, TMEM132D, SUCLG1, NFYA, YWHAE, CHEK1, CIAO1, PCDHA4,
CAND2, CTXND1, TTC4, STARD13, CCDC86, TRIP13, XK, ESYT3, IVD, MDN1, CENPO, EIF4ENIF1, NOL11, RPS19, JAG2, CENPP, KRI1, CARD10, CLPB, BRD8, ELAC2, RTL3, ZBED4, PRKDC, PRIM1,
SLC25A15, NAT10, TXNL4B, ATRIP, CDH6, HROB, QRICH1, HNRNPM, AUNIP, PHF5A, SLC16A2, CCDC136, FBXO21, ZNF778, MPDU1, CDA, VSIR, IFRD2, KLF17, NHP2, SRI, CCT6A, HNRNPR, KIFC1, ACP4,
TYMS, SNAPC1, WDR3, DPF3, CPA4, CNBP, PTPN1, BRI3BP, RFWD3, DDX51, RAI1, DPF1, ZNF207, LSM2, LRPAP1, POFUT1, FCRLB, SGPP2, MRPL58, RPL29, PRPF4, DCTPP1, CD320, IGF1R, TOMM40,
LAS1L, LYAR, PNO1, PRKCH, UBTF, SNRPA, TRMT44, TGFB3, PTMA, RBMX, SSX7, FOXRED2, ADGRA3, CSTF1, IL18BP, GINS3, CAMSAP1, PDCL3, SNRNP200, FASTKD3, UBE2C, ZNF649, HNRNPUL1, LRRN1, ANK1,
WDR90, IL1B, UACA, ARHGEF16, DNMT1, RPSA, SLBP, PTDSS1, ADGRE5, PXMP2, SFRP1, SF3A1, NUDC, SFPQ, ENO1, PKN3, FOXD4L6, ATP5F1A, CSKMT, FTSJ1, PTTG1IP, FAF1, TMX2, FNDC8, RUVBL1,
ARHGAP11B, PRSS51, KIF22, ANXA5, TIMM21, CD101, PCNA, TONSL, PVR, FXYD5, SLC14A1, ANKRD13A, RBM3, EIF2B5, DTD1, RASGRP1, PPT2, CASR, NVL, FAM216A, ABCF2, MUSK, E2F2, NOP16, SF3B2,
NDUFAF5, SDHA, MYH9, FSD1, WDR35, DTYMK, ZNF655, NCAPD3, EDN1, FARS2, DDX23, NUP98, ARHGEF39, BASP1, FKBP4, VANGL1, LANCL2, CDC25A, PGR, PRPF19, CNKSR3, UBASH3A, POLD1, URB1, CDC20,
POLE2, RPL7A, DBR1, FZD8, TXNRD2, KLF10, EARS2, FTO, TMEM201, CHGA, PDSS1, CYP1B1, GINS2, PAQR5, RPL9, FRMD6, CCIN, PAXIP1, MXD3, NHEJ1, EBNA1BP2, EIF4A1, RPIA, LRRC10B, ANAPC7,
CTSZ, NONO, ANKRD39, DLST, RIN2, NOP2, DDX27, CLSPN, CPOX, TIMM10, SLC19A1, XRCC3, EFNA5, RAN, IGFBPL1, TUBGCP4, POC1A, UHRF1, AKAP12, RBM15, UNC5C, RPL14, DHX9, ARHGAP18, KIF20B,
THSD8, ADAM22, MMD, LRRC10, SRSF2, MRPS18B, TUBA1B, TACC3, SRRT, ZNF551, KIF18B, ZNHIT6, RPL3, RPL23A, CASP2, GINS1, CDCA7L, TRAIP, ANKRD54, DDB2, CDC25B, TEX2, GPATCH4, AFG1L, UCN2,
PITX2, POLR1B, LDLR, RNF26, ZNF202, TM4SF4, BOP1, EWSR1, NDC1, WDR4, DHODH, SYNJ2, CHAF1B, RTEL1, E2F1, SULF2, FAM120A, BOC, HARS1, ABCB1, LRRC45, RSL24D1, METAP1D, FN3KRP, ADI1,
MYO19, POLE3, TUBB, GLIS3, CDCA5, PPIA, TAC4, NLE1, ERAL1, C19orf33, RASSF1, RIPK2, SIGLEC14, FRMD3, FSCN3, NAA15, DCPS, CHAF1A, PAWR, NXN, SAPCD2, RPS4X, KIAA1755, S100A2, SLC5A6,
ENC1, EEF1B2, TFAP4, TDRD15, SHMT1, RFC2, ITGA3, TANK, MRPL13, GOLGA8O, PSG5, TSPEAR, SDHB, MRM2, CIAPIN1, PGAM5, YLPM1, PRPS1L1, HEG1, MRPL21, WDCP, EXOSC5, HSPA8, EXOSC7, DKK1,
TSEN2, PRPF38B, WDR76, CAMKK1, POLR3K, CNNM1, PDCD11, MCM7, SIM2, PTPN22, NME1, EML1, KPNB1, MCM5, FXN, UBN1, LYPD1, LSAMP, ATAD2, PLAUR, TDP1, PARK7, ASF1B, LSMEM2, CROT,
IGFBP6, MCCC1, SCFD2, POLD3, XPO5, PPIL1, ASCC2, CRISPLD2, AKR7L

Down-regulated or lower (1137):
AADACL2, AAK1, AAMDC, AARS1, ABCA2, ABCA5, ABHD4, ABHD5, ACBD3, ACD, ACLY, ACOT13, ACSS2, ADAM17, ADAP2, ADGRL3, ADGRV1, ADIPOR2, ADM2, AGO4, AHR, AIFM2, AKNA, AKR1A1, AKR1C1,
AKT3, ALG2, ALPK1, AMMECR1L, ANAPC16, ANG, ANKHD1, ANKRA2, ANKRD11, ANKRD22, ANKRD34A, ANXA11, ANXA7, AP1M2, APOBEC3G, APOL1, APOL4, APOL6, ARAP2, ARHGAP25, ARHGAP26, ARHGAP30, ARHGAP9, ARHGEF2, ARHGEF3,
ARHGEF37, ARHGEF6, ARHGEF9, ARLN, ARMCX3, ARMCX6, ARSD, ASAP3, ASNS, ASS1, ASXL3, ATF3, ATF4, ATF7, ATG13, ATL1, ATP5F1E, ATP6V0E1, ATP6V1E1, ATP8A2, ATP9A, ATXN1, AZIN1, AZIN2, B3GALT5,
B3GNT9, BACH2, BAZ2A, BAZ2B, BBC3, BBS12, BCAR3, BCAS3, BCL10, BCL11B, BCL2L11, BCL2L13, BCORL1, BEST1, BEX2, BHLHE40, BKGD, BLTP3A, BLVRB, BMAL1, BMP6, BNIP3L, BORCS5, BTBD3, BTN3A1,
BTN3A2, C11orf71, C11orf96, C17orf100, C1orf198, C5AR1, C6orf62, C7orf57, C8orf76, C9orf72, CAB39L, CABCOCO1, CACNB1, CADPS2, CALCA, CALCOCO2, CAMK2N1, CARD16, CARS1, CASP5, CASTOR1, CASZ1, CC2D2A, CCBE1, CCDC122,
CCDC163, CCDC171, CCDC24, CCDC28A, CCDC38, CCDC69, CCDC90B, CCDC92, CCNDBP1, CCNG2, CCNYL1, CCPG1, CCSER2, CDC42BPA, CDC42SE2, CDHR1, CDK13, CDK19, CDK2AP2, CDKN1B, CDKN2B, CDPF1, CEBPB, CELSR1, CEP126,
CERT1, CETN2, CFAP36, CFAP69, CFAP73, CFH, CGAS, CHAC1, CHIC2, CHMP2A, CHMP4B, CHORDC1, CHRNA1, CHRNB1, CHST15, CIB2, CLCN3, CLCN6, CLDN12, CLDN22, CLEC2D, CLIC4, CLIP3, CLIP4, CLN8,
CMIP, CMKLR2, CMTM3, CMTM4, CMTM8, CNEP1R1, CNIH3, CNOT10, CNOT4, CNTFR, COBLL1, COG3, COL14A1, COL9A2, COMMD6, COPA, COPG1, COPZ2, COX17, COX7A2L, COXFA4L2, CPEB4, CRB3, CREB5, CREBRF,
CRYBG1, CSTB, CTBP2, CTNNA1, CUL7, CYB5B, CYBA, CYBRD1, CYFIP1, CYP2R1, CYP4V2, CYP51A1, CYS1, CYSTM1, DBI, DCAF6, DCC, DDAH2, DDIT4, DDIT4L, DDR2, DENND10, DEPTOR, DERL1, DERL3,
DHCR24, DHCR7, DHRS12, DHRS7, DHRSX, DHX40, DLEC1, DLGAP1, DLX5, DMGDH, DMRTA2, DNAAF9, DNAI4, DNAJB9, DNAJC1, DNAJC16, DNASE2, DNHD1, DNPEP, DOCK6, DOCK9, DOK1, DORIP1, DPYSL2, DRAM1,
DSCAM, DST, DTD1, DTNA, DUSP16, DUSP22, DUSP4, DYNC1I1, DYNC2H1, EAF1, ECH1, EDEM1, EFCAB14, EFHD1, EFNA3, EFR3A, EIF1, EIF2AK3, EIF2S2, ELOVL6, ELOVL7, ELSPBP1, EMID1, ENOX2, ENPP2,
ENPP5, ENTREP3, EPAS1, EPB41, EPB41L4A, EPS8L1, ERC1, ERCC5, ERCC6, ERG28, ERN1, ERP27, ETV5, EXOSC6, F2RL2, FABP3, FADS2, FAM114A1, FAM228B, FAM229B, FAM91A1, FASN, FBXO10, FBXO38, FBXO42,
FCHSD2, FDFT1, FDPS, FGF10, FGF13, FIG4, FLRT3, FLVCR1, FMN1, FMNL3, FMO4, FNDC4, FOSL2, FOXD1, FOXL2, FOXO3, FREM1, FRY, FTH1, FTL, FYN, FYRD1, FZD9, GAB2, GABARAPL2,
GABRG1, GALNT11, GALNT15, GAN, GAREM1, GARS1, GBE1, GCNT4, GDAP2, GDF15, GDNF, GFPT1, GHITM, GID4, GLUL, GMPR2, GNAS, GNE, GNG5, GOLGA2, GOLGA3, GOLGA6L9, GOLGA8B, GOLGB1, GOLM2,
GOLPH3L, GOLT1A, GORASP2, GPBP1L1, GPHRB, GPM6B, GPR157, GPR37, GPR63, GPT2, GRHL3, GRIA1, GRPEL2, GSAP, GSDME, GSK3B, GSN, GSTA4, GTPBP2, H2AC6, H3-3B, H6PD, HABP4, HACE1, HADHA,
HADHB, HAX1, HBP1, HCN3, HDAC5, HDAC9, HDLBP, HEBP2, HECA, HERPUD1, HES6, HEY1, HEY2, HIKESHI, HINT1, HIP1R, HMGCL, HMGCR, HMGCS1, HMOX1, HMX1, HOMEZ, HOXB3, HOXB4, HOXB6,
HOXB9, HOXD4, HOXD8, HSD17B14, HSD17B7, HSDL1, HSPA5, HSPA9, HSPB7, HTR1D, HTR7, HYOU1, IARS1, IDH1, IDI1, IDNK, IFI27L1, IFNGR2, IFT20, IFT43, IFT52, IFT70A, IFT70B, IGBP1, IGDCC4,
IGF2R, IGFL3, IGIP, IL17B, IL17D, IL17RD, IL1A, IL2, IL2RB, IL31RA, IL6, INAFM1, ING4, INHBE, INPP5A, INPP5F, INSIG1, IRF2BP2, ISCA2, ISCU, ITGA2, ITPRIPL2, JADE1, JAKMIP2, JAZF1,
JDP2, JMY, JOSD1, JRKL, JTB, JUND, KANSL1L, KCNG1, KCNN3, KCNT2, KCTD18, KDM4A, KDM5B, KIAA0040, KIAA0232, KIF13B, KIF3B, KIF3C, KIZ, KLF11, KLF13, KLF2, KLF4, KLHL2, KLHL24,
KLHL28, KLHL36, KLHL4, KLHL5, KLHL9, KLLN, KMT5A, KRT3, KYAT3, L3MBTL4, LACC1, LAMP3, LARP6, LBHD1, LCA5L, LDLR, LEF1, LEPROT, LGALS3, LGALSL, LGR6, LINC02798, LIPG, LIPT1, LITAF,
LMBR1, LMBRD1, LOC102724560, LONRF1, LONRF3, LPIN1, LRIG1, LRIG3, LRMDA, LRP10, LRP1B, LRP8, LRRC49, LRRC75B, LURAP1L, LYPLAL1, LYSMD4, LZTS3, MAB21L3, MACROH2A2, MAGED1, MAGED2, MANSC1, MAP1B, MAP1LC3A,
MAP1LC3B, MAP1LC3B2, MAP2K5, MAP2K6, MAP3K9, MAPRE3, MARS1, MATN2, MBTPS1, MED7, MEF2C, MEIS3, METAP2, METTL23, MEX3B, MEX3C, MFSD11, MFSD6, MGST3, MID1IP1, MIDEAS, MILR1, MIMS2, MINDY3, MKRN1,
MMAB, MMP1, MMP11, MMP12, MMP17, MMP28, MON1B, MORN2, MOSPD2, MOV10L1, MPC1, MPP3, MPST, MPZL1, MRTFB, MSANTD3-TMEFF1, MSMO1, MSRB2, MTA3, MTHFD2, MTHFR, MTO1, MTURN, MUSK, MVD,
MVK, MXD1, MXI1, MYEF2, MYL12B, MYO1E, MYORG, MYZAP, N4BP1, NAIP, NAMPT, NBDY, NBPF11, NBPF12, NBR1, NCF2, NCOA7, NDEL1, NDP, NDST3, NDUFAF1, NDUFB1, NDUFC1, NEK11, NEK8,
NEK9, NENF, NEO1, NEU3, NFE2L1, NFE2L2, NFIL3, NGLY1, NIBAN1, NIBAN3, NIM1K, NIPA1, NKX2-2, NKX3-2, NKX6-2, NME3, NMI, NMNAT1, NMRK1, NOVA2, NPAS2, NPC2, NPIPB5, NPTXR, NQO2,
NR4A2, NRBF2, NRCAM, NRXN3, NSDHL, NSUN4, NTAN1, NTN1, NTPCR, NUB1, NUMB, NUPR1, NXPE3, NXPH4, OAZ3, OCIAD2, OCLN, ODAD4, OLFM1, OLIG2, OPRL1, OPTN, ORAI3, OSBP, OSBPL10,
OSBPL1A, OSBPL2, OSBPL9, OSCAR, OST4, OTX1, OXSM, P2RX1, P2RY1, PACRG, PANK1, PANK3, PANX2, PAPSS2, PARP8, PARVG, PBXIP1, PCDHB16, PCDHGA10, PCDHGA9, PCDHGB1, PCDHGB6, PCK2, PCMTD1, PCP4L1,
PCSK1N, PCSK9, PCYOX1L, PCYT2, PDCD4, PDE4D, PDE4DIP, PDE8A, PDE9A, PDIA5, PDK3, PDP2, PDXDC1, PECR, PHACTR3, PHACTR4, PHF11, PHF21A, PHGDH, PHOSPHO1, PHTF1, PIAS3, PIGA, PIGV, PIH1D2,
PIK3C2B, PIK3IP1, PIP4P2, PIR, PJA1, PKLR, PKMYT1, PLA2G3, PLCD1, PLCL2, PLEKHA2, PLEKHG1, PLEKHH2, PLPBP, PLPP1, PLPP5, PLPP6, PLS1, PNMA2, PNMA8C, PNPLA3, PNRC1, POLR2G, POLR3GL, PPDPF,
PPIC, PPIL3, PPIP5K1, PPM1E, PPM1K, PPM1M, PPM1N, PPP1R14C, PPP1R21, PPP1R3B, PPP1R3D, PPP4R4, PRB2, PRDM16, PREPL, PRICKLE1, PRKAB2, PRKAR2B, PRKCA, PRKCSH, PRKD2, PRKX, PROC, PRPSAP1, PRR13,
PRUNE1, PRUNE2, PRXL2A, PSAT1, PSD3, PSEN1, PSPH, PTCH1, PTPDC1, PTPN21, PTPRH, PTPRJ, PTPRK, PTPRN2, PTS, PYCR1, QNG1, QPCTL, RAB11FIP4, RAB17, RAB22A, RAB2B, RAB31, RAB32, RAB33A,
RAB33B, RAB39B, RAB3IP, RAB5B, RAB6A, RABGAP1, RABGEF1, RALA, RAPH1, RASD1, RASGRF2, RBCK1, RBL1, RCAN1, RCAN2, RCBTB1, RDH11, RELL1, RETSAT, RGS16, RGS3, RGS6, RGS9BP, RHBDD1, RHOQ,
RIMS3, RNASE4, RNASEL, RNF103, RNF103-CHMP3, RNF11, RNF13, RNF14, RNF144B, RNF146, RNF157, RNF170, RNF41, RNF7, RNFT1, ROPN1L, RPRM, RPS6KA6, RRAS2, RREB1, RSPH3, RTN2, RTN4, S100A11, S1PR1,
S1PR2, SAMD15, SAMD4A, SARAF, SARS1, SC5D, SCD, SCD5, SCGB1D1, SCMH1, SCN9A, SDCBP, SDHD, SEC22B, SEC61B, SEL1L3, SELENOK, SELENOM, SELENOS, SEM1, SEMA5B, SEPHS2, SEPTIN6, SERF2, SERGEF,
SERINC1, SERINC3, SERINC5, SERP1, SERPINI1, SESN1, SESN2, SETD7, SFT2D2, SGCG, SGPL1, SGTB, SH2D3C, SH3BGRL, SH3KBP1, SH3PXD2A, SH3TC1, SHC1, SHISA4, SHMT2, SIAH1, SIN3A, SIRT5, SLC10A6, SLC12A5,
SLC12A6, SLC15A4, SLC16A13, SLC16A4, SLC17A5, SLC22A15, SLC24A1, SLC24A4, SLC25A1, SLC25A36, SLC25A37, SLC27A1, SLC2A10, SLC2A3, SLC30A1, SLC33A1, SLC35D2, SLC35E1, SLC38A1, SLC38A9, SLC40A1, SLC41A2, SLC44A3, SLC48A1, SLC49A4,
SLC4A11, SLC4A3, SLC50A1, SLC66A3, SLC6A9, SLC71A1, SLC7A1, SLC9D1, SLFN5, SLITRK6, SMAD2, SMARCAL1, SMIM10L1, SMIM10L2B, SMIM14, SMIM20, SNCA, SNED1, SNN, SNRK, SNTB1, SNX9, SOAT2, SOBP, SOCS1,
SOCS2, SORCS1, SORCS3, SOS2, SOWAHD, SOX12, SOX18, SOX6, SPACA9, SPAG16, SPATA7, SPATC1, SPRING1, SPRY3, SPRY4, SQLE, SRD5A3, SREBF2, SRXN1, STARD10, STARD4, STAT2, STAU2, STBD1, STIM1,
STK32A, STOML3, STX12, STXBP1, STYXL1, SUPT7L, SUPV3L1, SUSD6, SV2A, SWI5, SYCE3, SYCP2, SYNRG, SYT1, SYT14, SYT17, SYTL1, TACC2, TAGAP, TAMALIN, TANC1, TARS1, TAX1BP1, TBC1D19, TBC1D20,
TBC1D26, TBC1D4, TBL1X, TCEA1, TCEANC, TCN2, TDRD7, TDRKH, TENT5C, TESK2, TGFA, TGFBR3, TGIF1, TIMM10B, TIPARP, TJP1, TLCD1, TLCD2, TLE2, TLR9, TM6SF1, TM7SF2, TMC1, TMCC3, TMEM150C,
TMEM170B, TMEM214, TMEM217B, TMEM243, TMEM260, TMEM268, TMEM35B, TMEM41B, TMEM51, TMEM52B, TMEM54, TMEM59, TMEM60, TMEM62, TMEM63A, TMEM67, TMEM8B, TMEM97, TMSB10, TNFRSF10B, TNFRSF21, TNFSF9, TNNT1, TP53BP1, TP53INP1,
TP53INP2, TPBG, TPD52, TPD52L1, TPMT, TPT1, TRADD, TRANK1, TRIB2, TRIB3, TRIM16, TRIM2, TRIM21, TRIM26, TRIM62, TRIM66, TRIM69, TRMT2B, TSC22D3, TSPAN13, TSPAN7, TSPOAP1, TSPYL2, TTC39A, TTLL1,
TUBE1, TULP3, TVP23B, TWIST1, TXNDC15, UBAC2, UBC, UBE2E1, UBE2F, UBE2H, UBE2Q2, UBXN2B, UCHL3, UCP2, ULBP1, ULK1, UNC13A, UNC5B, URI1, USP25, USP32, USP42, USP54, USP6NL, VAMP3,
VEGFA, VGLL4, VLDLR, VMAC, VN1R2, WARS1, WASF1, WASHC2A, WASHC3, WBP2, WDR19, WDR37, WIPI1, WNT3, WSB1, XAF1, XBP1, XIAP, XIRP1, XPOT, YARS1, YIPF1, YIPF4, YPEL2, YPEL5,
ZBED3, ZBED8, ZCCHC17, ZDHHC2, ZDHHC4, ZFAND3, ZFAND4, ZFAND6, ZFP28, ZFP36, ZFP36L1, ZFYVE1, ZHX2, ZNF160, ZNF18, ZNF222, ZNF382, ZNF396, ZNF397, ZNF419, ZNF471, ZNF490, ZNF516, ZNF536, ZNF541,
ZNF630, ZNF641, ZNF761, ZNF766, ZNF816-ZNF321P, ZNF836, ZNF844, ZNF846, ZNF860, ZP4, ZSCAN1, ZSWIM7

Study: GSE111247
